BRD-K88510285_B675700.cdx_HCT116_6.0_h_0.04_um
Homo sapiens, Harmonizome dataset LINCS L1000 CMAP Signatures of Differentially Expressed Genes for Small Molecules

Set type: small molecule perturbation
Association: gene-small molecule associations by differential expression of gene following small molecule perturbation
Measurement: gene expression by L1000 assay

Increased expression (128):
SERPINA1, INPP5F, BTG3, ATF3, IGKV4-1, MAN2A1, LOX, SERP1, ADM, DNAJC10, NUPR1, SEPTIN2, DSP, HMOX1, SERPINE1, CEMIP, MMP12, SNHG32, P4HA2, HSPB1, SLC1A4, HSPA4L, EPRS1, SAT1, CANX,
CLIC4, H2BC8, OSER1, MAP4K4, NFIL3, DHRS2, EAPP, GADD45A, GADD45B, RANBP9, TF, WARS1, EFEMP1, EIF5, THBS1, CARS1, SERPINH1, CTH, SLC3A2, COL11A1, IARS1, SEC31A, TARS1, ZDHHC6, MAP1LC3B,
AKR1C2, CD24, DSE, UPF3B, NPC1, BAMBI, PMAIP1, PIK3R4, ABHD4, HSPA6, JUN, YARS1, PCK2, FN1, HSPA5, CASP7, DNAJB9, PPP1R15A, RRP12, BTAF1, EMX2, SCFD1, UBE2A, TIMP3, HSP90AB1,
HERPUD1, DRC9, PSAP, CYP1B1, KRT6A, S100A7, COL1A1, PLOD2, KLF4, PSAT1, RIOK3, NEAT1, STC2, XBP1, RABGGTB, CD55, USP1, DNAJB1, RGS2, ASNS, COL5A2, PTP4A1, SCD, CCNB1IP1, DNAJA1,
1060P11.3, SEC63, FTH1, RGCC, GARS1, SH3YL1, CHMP1B, AKR1C1, HSPA13, ME1, PEG3, HSPA1A, MARS1, VEGFA, DDIT4, AHSA1, SLC7A11, DDIT3, DNAJB2, PHGDH, HSPH1, BAG3, BLNK, TRIM22, GCLM,
HLA-DQA1, ATF4, IFRD1

Decreased expression (82):
MRPL12, BCL2L1, HOXC6, POLR2L, CHRDL1, NMU, ZFP36L2, ACP5, JPT1, NACC2, NTS, CYBA, THSD7A, H4C3, TSPAN4, GUCY1A1, OSBPL10, PPBP, CXCL1, CDC25B, TGFB1, NR2F6, STAT3, CYP3A5, MXRA7,
DOK4, CRIP1, MGLL, DNAJC12, GNG11, SEPTIN9, TNC, PNMA2, ATP5F1D, LAPTM4B, PEG10, LGALS3BP, NRN1, SOX9, TAX1BP3, ITGA3, STUB1, MTSS1, ISG15, KDM4B, COX8A, APOD, TUBA1A, S100A4, HOXC10,
IGFBP7, DDX17, MMD, CCND1, LY6E, SCAND1, FHL1, ADGRE5, METRN, NPY1R, ADIRF, PRR7, PRKCA, TNS1, PRKAR1A, DEGS1, BIRC5, CCND3, PLK1, MAGEA3, IFITM1, MVP, FTO, SMARCD2, TFPI2,
GSPT2, HOXA10, CANT1, GALE, CPNE1, CCNF, GPD1L
